# Kynurenic-Acid

Organism: Homo sapiens
Source: Enrichr library LINCS L1000 Chem Pert Consensus Sigs
Set type: genes differentially expressed after treatment with a drug or compound
Resource: https://maayanlab.cloud/sigcom-lincs/#/Download

Up-regulated or higher (248):
KLRB1, AFP, CXCL2, PDE4B, CDCA4, RBL2, REL, SORL1, PIP4K2A, UBL3, PEG10, HMMR, CTDSPL, CCP110, IL6ST, NUSAP1, CCNF, CNN3, TMEM204, QPCT, KLHL21, GPX1, RPS5, MYO1B, YME1L1,
RPL26L1, AKAP12, CLCA4, PLN, HLTF, CLDN8, HMGB2, FBLN1, CMPK1, CDC42, COG7, BIRC5, EMP2, ACOT9, CDK14, MAP4K4, STK17A, RORA, PLEKHA1, ADAMTS1, PHLDA1, MLXIP, CEACAM6, TIMP3, CST6,
SOD2, MYBL2, F3, MT1M, APLP2, QDPR, GALC, DLST, NME4, TNC, C2CD2, BCL2A1, MAF, LAPTM4B, BID, SLC35A3, STEAP1, STAM, CXCL1, KCNJ15, SAT1, FERMT2, CALD1, LPAR6, HACD1,
DDX39A, SPON2, MGST3, CD34, SLC4A1, ARL6IP1, RIPK4, IFRD2, IPO13, REEP1, NIPSNAP2, BPHL, APOC1, SVIL, EFEMP1, SERPINB2, EPHA3, FGFBP1, RAB21, CTNND1, CXADR, THBS1, NUAK1, DNAJB6, NVL,
WASF3, SPRY1, CHL1, TIPARP, CCNA2, MAL, NDUFAB1, ADRB2, CALM3, HPGDS, ITGAE, LOX, CA2, CEACAM8, PRDX2, DLC1, NR3C1, IDI1, ZBTB38, MMP8, COL15A1, KIF5C, CYP51A1, GPR65, KLF7,
PTTG1, BIRC3, SERPINE2, DHRS3, GSTO1, ALOX5AP, PPP1R13B, RTN3, LXN, DPT, SPRED2, LRRN3, RNF128, NXN, S100P, GPX3, PRG2, TNFAIP3, POLR1C, CKS2, CAMP, ATP6V1D, SKAP2, LCN2, PMM2,
HLA-DPB1, RETN, SELENBP1, DEFA4, MAP3K8, SHROOM2, KLF6, SRPX, CPE, CXCL8, ANXA3, UGCG, MGP, DCK, DOK5, PGLYRP1, MARCKS, MTUS1, MAPK1, PLSCR4, P4HTM, PITX1, SMARCA1, TSPAN7, EREG,
ADAM9, MGAT4A, LAMB1, TMEM14B, ADM, GNA11, WWTR1, IER3, MEA1, FGFR3, CIB1, COQ8A, CEACAM1, B4GALT5, CD74, PRDX4, CD99, TREM1, TPM4, ITPKB, INPP4B, CRYAB, MEIS2, MAD2L1, KIF3B,
NBL1, PFDN5, RIN3, CAMK2N1, LAMA4, TRIM2, RBM3, BAD, PRC1, BANF1, PTX3, RRP8, SGCB, HEBP2, CXCL5, RACGAP1, MALL, COPS7A, LRIG1, GREM1, TAGLN3, TFPI2, BPI, RNF130, PLOD2,
STK10, HBB, RGS1, GTPBP4, APOC2, TMT1A, MAFF, LYPLA1, SPAG4, SHTN1, GPR171, ITGA6, FAM114A1, TSPYL5, PFKM, ATXN1, LSP1, RGCC, CCL20, CD59, CNPY3, NFIL3, ALDH1A3

Down-regulated or lower (244):
ABHD4, ABHD6, ACAA1, ACSL5, ADAM12, ADGRG2, ADIRF, ADO, AGRN, ALCAM, ALPL, AMIGO2, ANKRD10, APBB2, ARL4A, ASXL2, ATP6AP1, BAMBI, BCAP31, BCAT1, BGN, BHLHE41, BIRC2, BST2, C1QA,
C1QB, C2CD5, CALB1, CAPN1, CAPN6, CASP2, CBS, CCL13, CCL18, CCL8, CCNA1, CD163, CD200, CD44, CDH3, CDIPT, CDKN2A, CEBPB, CFB, CHAC1, CHI3L1, CHST2, CLPX, COL3A1, CP,
CRIP1, CRISP3, CSNK1E, CST1, CST4, CTSB, CXCL11, CXCL13, CXCL14, CXCL9, CYFIP2, DACH1, DDA1, DHRS2, DMAC2L, DPP4, DPYD, DRAM1, DUSP4, DYRK3, EFHD1, EGR2, ELMO1, ENPP1, ERBB4,
ERG, ESR1, EXT1, FADD, FBP1, FGG, FLRT3, FOLR1, FRZB, FSD1, FUT8, FZD2, GALNT6, GDF15, GFOD1, GLB1, GNAI1, GOLGA8A, GOLGA8H, GRIA2, HEXB, HIP1, HMGN3, HMOX1, HOMER1,
HOPX, HOXC6, HPGD, HSPA8, ID2, IDO1, IFI27, IFI30, IFI44L, IFITM1, IFITM2, IL27RA, INHBE, INTS13, ISG15, ITGB1BP1, JPT2, KIAA0753, KIF14, KIF5B, KRAS, KRT17, KRT18, L1TD1, LAMP1,
LGR5, LIMCH1, LONP2, LPCAT1, LPCAT4, LPIN1, LRRC8D, LY6E, MAFB, MAGEA1, MAGEA12, MAGEA3, MAGEA6, MAPKAPK2, MED1, MEST, MET, METRN, MME, MMP7, MNAT1, MRPS30, MSLN, MSX1, MTF2,
MUC5B, MYB, NAP1L3, NAT1, NLGN4X, NNMT, NPY1R, NTS, OGT, OXTR, PCK2, PCMTD2, PDIA4, PEMT, PIK3C2B, PIP, PLAAT3, PLD3, PLEKHA5, PLEKHM1, PNKP, PODXL, PRKACB, PSAT1, PTCH1,
PVALB, QPRT, RAB29, RAB8A, RAC2, RAP2A, RDH14, RRS1, RXYLT1, S100A2, SCGB1D2, SCGB2A1, SCGB2A2, SCN3A, SCNN1A, SCPEP1, SEMA4C, SEMA6A, SEPHS2, SERPINA1, SERPING1, SGPL1, SH3BGRL, SH3BP4, SIDT2,
SIGMAR1, SIX1, SLC16A6, SLC30A1, SLC35D1, SLC38A1, SLC39A6, SLC46A3, SLCO1B3, SLITRK5, SLPI, SMIM8, SMYD3, SPATA2L, SPINK2, SRD5A1, SSBP2, ST6GALNAC2, STEAP3, STK26, SUV39H1, SYT1, TACSTD2, TCEAL2, TCIM,
TENT5A, TIAM1, TMEM176A, TMEM176B, TNNT1, TOX, TPBG, TPD52, TPST2, TRAF5, TRIB3, TRIM22, TRPS1, TSPAN8, TYMP, UPF3B, WIF1, XBP1, ZMIZ1
